Organism: Homo sapiens
Source: Enrichr library RNAseq Automatic GEO Signatures Human
Set type: genes differentially expressed between conditions of a GEO RNA-seq study

Up-regulated or higher (250):
AASDHPPT, ABHD14A-ACY1, ABHD16B, AC004967.7, AC009133.22, AC027682.1, AC129492.1, ACADM, ACLY, AGPAT1, AHSA1, AL513122.2, ALG10, ALKBH5, ALOX12, ANKRD30BL, ANTKMT, ARFGAP3, ARL2BP, ARL6IP6, ASPM, B3GALT6, BAG2, BCKDHA, BORA,
BRCA2, BTBD6, C19orf33, C1orf122, C3orf80, C7orf25, C8orf48, CABIN1, CAVIN3, CCDC85B, CDO1, CDR2L, CENPB, CENPF, CHAMP1, CHMP6, CHPF, CHST2, CIP2A, CLEC3B, CLEC4C, COASY, COMMD3-BMI1, COMTD1, COPB2,
CPLANE2, CPTP, CRAT, CTB-50L17.10, CTTN, CTU1, CTXN1, CYREN, DAPK3, DAQB-143M3.10, DBR1, DCAKD, DCK, DCUN1D5, DDRGK1, DNAJA3, DNAJC30, DOHH, EHHADH, EPHB4, ETFDH, EXOC5, FAM220A, FAM234A, FAM50B,
FANCE, FARP2, FASTKD4, FBXL15, FBXL6, FBXW5, FGFR3, FIGNL1, FNDC10, FZD9, GADD45G, GCLM, GET1, GP1BB, GPAA1, GPT, GTF2H3, GTF3C5, H1-10, H2AC11, H2AX, H2BC11, H3P6, HBM, HES5,
HGH1, HNRNPF, HNRNPUL2-BSCL2, HPS6, HYOU1, IFT70A, IMPACT, INCENP, INTS1, INTS15, INTS5, IRF2BP1, JOSD2, JPT2, KAZN, KCNG2, KLHL12, LIPT2, LRFN4, LRRC14, MCRIP2P1, MED16, MED20, MEX3D, MGAT3,
MGAT4B, MLEC, MRO, MRPL19, MRPL41, MRPL49, MYL9, MYZAP, NEDD1, NELFB, NHLRC1, NOC4L, NT5M, NUCB1, NUDT12, NUDT19, OR6K4P, PDF, PDIA2, PET117, PEX10, PF4V1, PFKL, PGP, PHRF1,
PKNOX2, PLXNB3, POFUT1, POLDIP2, PPDPF, PPP1R16A, PRKAR1B, PRPF4, PSKH1, PTGES2, PYCR2, RBM14, RBM42, REEP6, REX1BD, RHNO1, RHOV, RIOX1, RITA1, RNF208, RNF40, RP11-15K19.2, RP11-529K1.3, RP11-958N24.1, RP11-974F13.1,
RP11-977G19.10, RPA1, RPP25, RTCA, SAC3D1, SCAF1, SCAP, SCRIB, SDC4, SDF4, SEMA6B, SF3B3, SFRP1, SLC2A3P1, SLC33A2, SLC52A2, SLC7A8, SLX9, SMARCA4, SMARCAL1, SNAP47, SRF, SSX2IP, STAG2, STUB1,
SUPT16H, SYNGR2, TAB1, TBCCD1, TBL3, TCFL5, TEX261, TGM2, TGS1, THOC3, THRA, THUMPD3, TIGD5, TLCD4, TM9SF1, TMEM160, TMEM203, TMEM238, TMEM250, TMPO, TPGS1, TRAPPC5, TRMT1L, TSR3, TST,
TTLL12, UBE2J2, UBL4A, UBTF, UQCRFS1P1, USP38, VPS13A, WAPL, WASF3, WDR81, WRNIP1, YDJC, ZAR1, ZFPM1, ZNF213, ZNF542P, ZNF672, ZNF678, ZNF724, ZNF771, ZNF837, ZNF865, ZNHIT2, ZNRF2, ZNRF2P1

Down-regulated or lower (250):
TEX29, LECT2, RP11-468E2.1, GCNT3, IL27, RP11-362F19.2, GPR83, DNAH12, LRRC69, CDCP1, PSMD10P2, NRSN1, SPDYE9, CORIN, TMEM182, ANKRD19P, ERMN, ROBO3, MRPS17P1, PDE6A, HLA-G, RP11-162P23.2, RP11-16E23.4, HYPK, HMGB1P8,
RP11-98J23.1, RPL35AP32, DNAAF11, SPATA6L, RPS12P20, HSD17B13, OPHN1, AC005517.3, HNRNPA1P54, RP11-762I7.5, RP11-15G8.1, CTD-2521M24.4, SHISA9, CTD-2179L22.1, U51561.1, HCG4P11, CMC1, AC007875.2, RAPGEFL1, G6PC2, UGT8, SEZ6, PKD1L2, AAK1, IGFL4,
RP11-466H18.1, RP11-550F7.1, RP11-849F2.7, CTC-479C5.12, ADAM29, RP11-732A19.1, RP1-272E8.1, EEF1A1P12, ERO1B, RP11-468E2.4, AC010970.2, CENATAC, SLC36A2, CRX, YES1P1, MIPOL1, IRF9, TBC1D8B, TBC1D29P, RP11-503N18.5, ADAM32, GRAMD4P3, CTD-2021A8.3, SETP5, ISLR2,
ZNF415P1, RP11-455G16.1, ATP10B, PIGR, DYNAP, RP11-566K19.12, PROX2, MLIP, SERPIND1, PPIAL4G, WDPCP, RP11-75L1.2, OGN, CTD-2062F14.2, PSMD8P1, RP11-229P13.2, CIRSR, PLLP, EEF1A1P13, AC009060.1, ZBTB12BP, ASB18, RP11-381O7.3, AC004893.10, GOLGA2P11,
ZNF750, CYP4F35P, RP11-56B16.2, GSDMC, HMGB1P3, RP11-274B21.2, LRP2, RPS15AP10, AKR1D1, NPY6RP, MRNIP, TMEM213, TMEM45A, TBX19, EPPIN, CTD-2568A17.1, CDYL2, HLA-DQA1, AC015688.3, RP3-347M6.1, EEF1A1P4, PANO1, FAM9B, DNAH3, STAC2,
RP1-224A6.8, RNF149, MSANTD1, CEP295NL, NUTM2G, STEAP2, NPAP1, ATP1B4, SPDYE5, AL645728.1, PLEKHG6, POU5F1B, PDZD7, ATXN3, AC110615.1, WTIP, RP11-1023L17.2, AC110926.4, KLK11, AC079753.4, CTD-2521M24.13, RP11-216N14.7, GUSBP4, GLI1, SLC6A17,
PROM1, TMEM212, AC006946.12, CYP4F8, KCNB1, CIMIP5, AGO3, ZC3H11D, ADAM20P1, CFAP54, DOCK5, MAS1, SPDYE16, XKR4, ADAMTS7P4, LRRC10, LSAMP, FSIP2, MSS51, AC009120.3, GRM7, DCDC2B, SPP2, LRRK1, SPDYE11,
LRRC55, GGT6, OR11A1, MTRNR2L4, MFSD1P1, ZFP42, GPR37L1, RP11-47I22.4, RP11-322D14.1, PPEF2, MDM4, RP11-345K20.2, DDX25, RP11-346E8.1, MAB21L3, AL590235.1, RP11-475C16.1, TMEM145, FLJ42102, NRDE2, ZDHHC15, CHRNA7, RP11-592N21.1, CHRM5, HCAR1,
RP11-311P8.2, CDHR5, CCNB3P1, NBPF9, TGIF2-RAB5IF, NCMAP, GS1-114I9.3, MORC4, IL12A, RPS3AP5, EEF1A1P3, RP11-814E24.3, ASB4, IL17C, BTBD18, KHDC4, RP3-522J7.5, RP11-101O6.2, IRF1, POLR2J2, GPR137C, CNDP1, CHST6, EEF1A1P11, AF111168.1,
RPS6KA5, MYT1L, DNAJC18, RP11-168J18.6, DLX6, KCNV1, ZIM3, TIAM2, MARCKSL1P2, GOLGA6L4, RP11-157K17.5, RP11-651P23.4, CCDC180, MCTP2, RELT, RPS3AP6, SAG, CNTD1, PLG, HMGB1P14, MOBP, NUCLEOLINP1, NPIPB4, ZG16, EFCAB12

Set: Cancer-Causing Sf3B1 Alter Sugp1 GSE128805 1
Study: GSE128805
